CVF-SUMO-13
Homo sapiens, Harmonizome dataset LINCS L1000 CMAP Chemical Perturbation Consensus Signatures

Set type: small molecule perturbation
Association: gene-small molecule associations by differential expression of gene following small molecule perturbation
Measurement: gene expression by L1000 assay

Increased expression (1):
HMOX1
